# GSE174498,GSE174500 5 V 1 ASPARAGINASE HUMAN

Organism: Homo sapiens
Source: Enrichr library RummaGEO DrugPerturbations 2025
Set type: genes differentially expressed after treatment with a drug or compound
Resource: https://rummageo.com/

Up-regulated or higher (1322):
AAK1, AARD, ABCC10, ABCC8, ABCF2-H2BK1, ABHD12, ABI3, ACAD11, ACE2, ACSL5, ACTR8, ACVR2B, ADA, ADA2, ADAM22, ADAMTS1, ADAMTS17, ADAMTSL1, ADARB1, ADAT1, ADRM1, AFF3, AGA, AGAP4, AGFG2,
AGL, AGPAT4, AHI1, AIFM1, AIRIM, AKIP1, AKNA, ALAS1, ALKBH2, ALKBH8, ALOX5AP, ALPK1, AMMECR1L, AMOTL2, ANGEL2, ANKFY1, ANKRD20A1, ANKRD28, ANKRD54, ANOS1, ANP32B, ANTXR1, ANTXR2, ANXA1, AP5S1,
APOBR, APOL4, AQP3, ARAP2, ARG2, ARHGAP15, ARHGAP18, ARHGAP26, ARHGAP30, ARHGAP4, ARHGAP42, ARHGEF1, ARHGEF3, ARID3B, ARID4B, ARID5A, ARL13B, ARL4C, ARMC7, ARSG, ASCC2, ASCC3, ASTL, ATE1, ATG101,
ATL1, ATP11A, AURKC, AVEN, BANP, BATF3, BBS12, BBS5, BCAT1, BCL11B, BCL2L1, BCLAF3, BDP1, BEGAIN, BEX3, BEX4, BICD1, BICDL1, BIN2, BIVM, BLK, BLTP3A, BLZF1, BMP10, BMPR1A,
BMPR1B, BRME1, BSN, BTN2A1, C12orf42, C18orf54, C1orf216, C1QTNF1, C22orf31, C2CD2L, C2CD4B, C2CD4C, C3orf18, C4orf33, C6orf89, CA5B, CADPS2, CAMK4, CARD11, CARD16, CARD9, CARMIL3, CASK, CASP1, CASP4,
CASP8, CASP8AP2, CASZ1, CBLL1, CCDC138, CCDC146, CCDC174, CCDC181, CCDC196, CCDC43, CCDC51, CCDC71, CCDC86, CCDC88C, CCL1, CCNA1, CCR8, CCR9, CCSER2, CD1B, CD1C, CD1D, CD1E, CD2, CD244,
CD247, CD28, CD3D, CD3E, CD44, CD7, CD82, CD8B, CD96, CD99, CDC25A, CDC7, CDH2, CDK2AP2, CDK5RAP1, CDKL1, CDKN1B, CDKN2A, CDKN2B, CDPF1, CENPK, CEP120, CEP290, CEP295, CEP63,
CEP85L, CFAP45, CFAP47, CFH, CFTR, CHD8, CHFR, CHI3L2, CHMP4B, CHPF, CHRM3, CHST1, CHST2, CISD3, CISH, CLEC3B, CLEC4A, CLHC1, CLINT1, CLIP4, CLVS2, CNDP2, CNIH3, CNKSR2, CORO1A,
CPLANE1, CPVL, CR2, CRYBG3, CRYGN, CSRNP2, CSRP1, CSTPP1, CTPS2, CTR9, CTSD, CTSG, CTSH, CUZD1, CWF19L2, CXCR5, CYB5D2, CYSLTR2, CYSTM1, DBNDD2, DBT, DCAF1, DCLRE1A, DCP1A, DDHD1,
DDI2, DDRGK1, DDX10, DDX19A, DDX27, DDX3Y, DDX60L, DEFA4, DEFA6, DENND2D, DEPDC1, DGKA, DHCR24, DHFR2, DHRSX, DHX30, DHX34, DHX57, DIAPH2, DICER1, DLEU7, DNAH14, DNAJA3, DNAJC12, DNAJC27,
DNAJC6, DOCK1, DOCK2, DOCK5, DOCK9, DOK2, DPCD, DPP3, DPP4, DPYD, DRC10, DRC4, DSCAM, DSCAML1, DTNBP1, DTX1, DTX2, DTX3, DUS3L, DUSP10, DUSP11, DUSP18, DUSP2, DUSP5, DUSP6,
DYNC2H1, DYRK1B, EARS2, EBAG9, ECHDC2, EEA1, EFNA5, EGLN3, EIF1AY, EIF2S2, EIF3A, EIF4EBP1, ELMOD3, ELOA, ELOVL4, ELOVL6, ELP6, EMILIN2, EML5, ENPEP, EOMES, EPB41L5, EPC1, EPHA5, EPHB6,
EPHX4, EPSTI1, ERCC4, ERMAP, ERVK3-1, ESF1, ESS2, ETF1, ETFBKMT, ETV5, ETV6, EVI5L, EVL, EWSR1, EXD2, EXOG, EXOSC1, EXT1, FAAP24, FAM120A, FAM120C, FAM135B, FAM161B, FAM171B, FAM221A,
FAM24B, FAM53B, FAM76A, FAM78A, FAT1, FAT2, FBLN5, FBXL7, FBXO25, FBXO32, FBXO4, FCGBP, FCRL4, FDX2, FERMT2, FGD2, FGD3, FGD5, FGF14, FGR, FIP1L1, FIRRM, FKBP14, FKBPL, FLNA,
FMNL3, FMO4, FNBP1, FNDC3A, FOCAD, FOSL2, FOXB1, FOXK2, FOXN2, FOXO3B, FPGT, FRMD4A, FRMD4B, FRS3, FSBP, FSD1, FSTL4, FXR2, FXYD2, FXYD6-FXYD2, FYB1, FYCO1, FYN, FZD6, GAB2,
GAB3, GABPB2, GADD45A, GALNT6, GARS1, GATA3, GATC, GBP1, GBP4, GBP5, GCC2, GCLC, GCLM, GCNT2, GDAP1, GFI1, GFM1, GGA3, GGT7, GIMAP1, GIMAP1-GIMAP5, GIMAP2, GIMAP5, GIMAP6, GIMAP7,
GIMAP8, GIN1, GINS1, GIPC1, GLB1L2, GLIPR1, GLP1R, GM2A, GMPPA, GNAL, GNAO1, GNG2, GNL3L, GNPTAB, GOLGA4, GOLGA8K, GOLGA8N, GON4L, GORAB, GPA33, GPATCH2, GPATCH4, GPHN, GPR158, GPR174,
GPR63, GPR65, GPR68, GPT2, GRAMD1C, GRAMD2B, GRAP2, GRHL1, GRK5, GTF2A1, GTF2H1, GTF2H2, GTF2H2C, GTPBP10, GTPBP6, GUCY1A1, GUCY1B1, GXYLT1, GXYLT2, H1-0, H1-2, H1-3, H1-4, H2AC1, H2AC11,
H2AC12, H2AC4, H2AC6, H2AC7, H2BC12, H2BC13, H2BC15, H2BC17, H2BC18, H2BC3, H2BC4, H2BC5, H2BC9, H3C7, H4C15, H6PD, HARBI1, HCFC2, HDAC4, HDGFL3, HEATR6, HELB, HEMK1, HEMK2, HES5,
HGSNAT, HHIP, HIGD1A, HIRA, HIVEP3, HM13, HNRNPLL, HORMAD2, HOXA7, HOXD13, HS3ST3A1, HSF2BP, ICAM3, ICOS, ID1, IFI16, IFI44, IFI44L, IFITM1, IFNAR2, IFRD1, IFRD2, IGLL5, IGSF9B, IKBKG,
IKZF3, IKZF4, IL10RA, IL16, IL22RA2, IL23A, IL27RA, IL2RG, IL32, IL4R, ILDR2, INO80B, INPP4B, INTU, IPCEF1, IPMK, IRAK1BP1, IRAK4, IRF9, IRS1, ISM1, ITFG2, ITGA1, ITGA2, ITGAL,
ITGAV, ITGB2, ITK, ITLN2, ITPKB, ITPR2, JAM3, JAML, JCHAIN, JUN, KANSL3, KAT14, KAT2A, KAT5, KCNA3, KCNJ11, KCNQ5, KCTD21, KCTD9, KDM5A, KDM5D, KHDC1, KIAA0408, KIAA0753, KICS2,
KIF15, KIF21B, KIF24, KIF7, KLF12, KLF6, KLHL2, KLHL27, KLHL4, KLHL42, KLHL9, KPNB1, KREMEN1, LAIR1, LARP4B, LARS2, LAX1, LCK, LCP2, LCT, LDLRAD4, LENG1, LETM2, LIN28B, LIPC,
LMNB1, LOC102723407, LOC102724023, LOC102724971, LONP1, LPXN, LRIG2, LRP12, LRRC1, LRRC38, LRRC58, LRRC61, LRRC66, LRRFIP2, LSM4, LSP1, LTB, LTN1, LZTFL1, LZTS1, MAD1L1, MAK16, MAN2A1, MANEAL, MANF,
MAPK8, MAPKAPK3, MARCKS, MARS1, MAST4, MATK, MBD4, MBOAT1, MC5R, MCAM, MCTP1, MDFIC, MECR, MED18, MEIOSIN, METAP1D, METTL15, METTL22, METTL6, METTL8, MFAP4, MGST2, MICAL2, MIMS2, MINAR1,
MINDY3, MINDY4, MINPP1, MLH1, MLKL, MLLT3, MLXIPL, MLYCD, MMAA, MMD, MMRN1, MOB1B, MOB3A, MOCS2, MON1A, MPHOSPH6, MPPE1, MPZ, MRM1, MRPS18A, MSANTD2, MSN, MTAP, MTCL3, MTERF3,
MTG2, MTHFD1L, MTMR2, MTO1, MTUS2, MTX2, MXD1, MYBL2, MYEF2, MYO7B, NAA60, NARS1, NAXD, NBDY, NBPF26, NBPF8, NBR1, NCAPG, NCBP3, NCOA1, NCOA6, NCR2, NCR3LG1, NDFIP2, NDST2,
NDST3, NDUFAF5, NECTIN3, NEDD9, NEIL2, NEIL3, NELFA, NEMP2, NFATC3, NFKBIB, NFKBIL1, NFKBIZ, NFS1, NHERF1, NINL, NISCH, NLGN4X, NLRP14, NME6, NOL12, NOL4L, NOP14, NOTCH1, NOTCH3, NPAS2,
NPEPL1, NR3C1, NSFL1C, NSUN5, NSUN6, NUDT19, NUP210, NUP98, NVL, OARD1, OCIAD2, ODF2L, OGDHL, OLFML3, OR10T2, OR6A2, OR9G9, ORC5, OSBPL3, OSTF1, OXNAD1, OXSR1, P4HTM, PABPC4L, PAFAH2,
PAPPA2, PARP14, PARS2, PARVG, PAX8, PBRM1, PCBD1, PCBP3, PCED1B, PCGF5, PCK2, PCNX2, PCSK5, PCSK7, PCYT1B, PDE10A, PDE12, PDE7A, PDE9A, PDGFRB, PECAM1, PELO, PEMT, PES1, PEX12,
PEX2, PEX5L, PFKFB2, PFN1, PGAP1, PGAP6, PGPEP1L, PHF20L1, PHF21B, PHIP, PI4K2A, PIGT, PIP4K2C, PITPNA, PKDREJ, PKIA, PLCH1, PLCL1, PLEKHA1, PLEKHA5, PLEKHA8, PLEKHF1, PLOD2, PLPPR2, PLSCR1,
PLXND1, PNKD, PNMA2, POC5, POFUT1, POGLUT3, POLK, POLL, POLM, POLR3B, POLR3C, POLR3D, POLR3E, POLR3G, POMZP3, PPIH, PPIL4, PPP1R11, PRDM1, PRELID1, PRG2, PRKACB, PRKAG1, PRKAR1B, PRKCA,
PRKCH, PRKRIP1, PRMT7, PROC, PROS1, PRR5, PRRC1, PRTFDC1, PSD4, PSMD11, PSMF1, PTBP3, PTCD2, PTGDR2, PTGER2, PTGER4, PTP4A2, PTPN2, PTPN22, PTPN3, PTPN4, PTPN7, PTPRCAP, PTPRN2, PTPRU,
PUDP, PURA, PUS3, PXYLP1, PYGB, PYM1, PYROXD1, QNG1, QRICH1, RAB11FIP1, RAB11FIP2, RAB29, RAB30, RAB33A, RAB39B, RABEP1, RAD51D, RAD52, RAD54L2, RALB, RALGAPB, RAMP2, RANBP2, RAPGEF5, RASA2,
RASSF1, RBL1, RBM19, RBMS1, RBPJL, RCC1L, RDH10, REPIN1, RESF1, RETN, REV3L, RFFL, RFT1, RFX8, RGPD1, RGPD2, RGPD3, RGPD4, RGPD8, RGS1, RGS10, RGS16, RGS18, RGS3, RHBDD1,
RHBDD2, RHBDD3, RHOH, RIMBP2, RIMKLA, RIOX2, RIPK4, RITA1, RMDN2, RNASE6, RNF103-CHMP3, RNF111, RNF141, RNF144A, RORB, RORC, RP9, RPA4, RPP14, RPRD1B, RPS4Y1, RPS6KA3, RPSA2, RRAS2, RRS1,
RSBN1L, RSU1, RTCA, RTP3, RUNX1, RUNX2, RUNX3, RYR2, S100A10, S100A11, S100Z, SAMD9, SARS1, SCAF1, SCAMP3, SCAP, SCD, SCN2A, SCN8A, SCYL3, SDSL, SEC14L2, SEC22C, SELL, SELPLG,
SEMA4D, SEMA4F, SEMA7A, SENP1, SEPSECS, SEPTIN1, SERAC1, SESN2, SETD2, SEZ6L2, SFMBT1, SFMBT2, SFTPA2, SGCB, SGF29, SGPP1, SH2D1A, SH3BP5, SH3KBP1, SHC3, SHISA2, SHLD1, SHQ1, SIK3, SIPA1L2,
SIRPG, SLA2, SLAMF1, SLAMF8, SLC10A7, SLC16A6, SLC16A7, SLC19A2, SLC1A4, SLC25A20, SLC25A38, SLC35C1, SLC35F3, SLC35G2, SLC36A1, SLC36A4, SLC38A1, SLC40A1, SLC46A3, SLC4A4, SLC4A8, SLC6A20, SLC6A9, SLC7A6, SLC7A6OS,
SLC9A8, SLC9B2, SLF2, SLFN12, SLFN12L, SLFN5, SLMAP, SLX4IP, SLX9, SMAD6, SMAGP, SMG9, SMIM15, SMPD3, SMURF2, SMYD5, SNCA, SNRK, SNTG2, SNX10, SNX20, SOBP, SOCS1, SOCS2, SOCS3,
SORD, SP140L, SPDL1, SPNS1, SPNS3, SPOCK2, SPON2, SPSB1, SPSB4, SRBD1, SRP19, SRPK2, SSTR4, STAMBPL1, STARD5, STAT4, STIM1, STK17B, STK4, STOML1, STX18, STXBP5, SUGP1, SUPT6H, SUSD4,
SVIL, SYNE2, SYNJ1, SYNJ2, SYS1, TAB2, TAF1A, TAF3, TAF4B, TAGLN2, TANGO2, TAOK2, TAPBPL, TARP, TASP1, TBC1D10A, TBC1D10C, TBC1D20, TBC1D22B, TBC1D2B, TBCB, TBCD, TBX21, TCAIM, TCEAL9,
TDRKH, TEDC1, TERF1, TESC, TESK1, TESPA1, TEX19, TFAP2E, TFCP2, TFEC, THADA, THAP3, THAP5, THAP6, THEM5, THEMIS, THG1L, THNSL1, TIAL1, TIGD6, TIRAP, TLE3, TLX3, TM6SF1, TMC8,
TMED8, TMEM115, TMEM154, TMEM156, TMEM181, TMEM198, TMEM217, TMEM231, TMEM26, TMEM273, TMEM65, TMIGD2, TMPRSS3, TMSB4Y, TNFAIP8L2-SCNM1, TNFRSF8, TNFSF10, TNFSF8, TNRC6C, TOP1, TOX, TP73, TPCN1, TPD52, TPM2,
TRAF3IP3, TRAIP, TRAM1L1, TRAPPC14, TRAPPC6B, TRARG1, TRAT1, TREML2, TREML4, TRIB2, TRIB3, TRIM33, TRIM35, TRIM37, TRIM68, TRIM71, TRMT5, TRNT1, TRPC1, TRPS1, TRPV6, TSC22D1, TSHZ1, TSHZ3, TSNARE1,
TTC23, TTC38, TTPAL, TUBE1, TUSC2, TUT7, TWF2, TXNL4B, TYW1B, U2AF1L4, U2AF2, UBALD2, UBASH3A, UBE2Z, UCK2, UEVLD, UFL1, ULBP1, ULK4, UNC5C, UNC5CL, UQCC1, USH1C, USP15, USP19,
USP20, USP4, USP40, USP44, USP45, USP9Y, UTP25, UTY, VANGL1, VAPB, VEGFA, VEGFC, VILL, VLDLR, VOPP1, VSIR, VWA8, WAPL, WARS1, WARS2, WDR25, WDR55, WDR7, WDR86, WIPF1,
WIPI1, WNK1, XBP1, XKR9, XPOT, YAF2, YARS1, YJU2B, YWHAZ, ZAP70, ZBBX, ZBED2, ZBED3, ZBTB14, ZBTB40, ZBTB49, ZBTB7C, ZC3H6, ZC3H8, ZCCHC8, ZDHHC15, ZDHHC21, ZEB1, ZFAND2A, ZFAND4,
ZFP1, ZFP36L2, ZFR, ZFY, ZFYVE9, ZIM3, ZKSCAN7, ZMYND11, ZNF10, ZNF100, ZNF101, ZNF135, ZNF141, ZNF155, ZNF175, ZNF177, ZNF18, ZNF19, ZNF197, ZNF2, ZNF211, ZNF212, ZNF215, ZNF217, ZNF221,
ZNF222, ZNF223, ZNF225, ZNF226, ZNF227, ZNF233, ZNF234, ZNF235, ZNF236, ZNF268, ZNF273, ZNF28, ZNF280B, ZNF284, ZNF287, ZNF324B, ZNF329, ZNF337, ZNF343, ZNF346, ZNF347, ZNF350, ZNF354B, ZNF37A, ZNF382,
ZNF415, ZNF417, ZNF429, ZNF431, ZNF44, ZNF441, ZNF442, ZNF445, ZNF449, ZNF45, ZNF460, ZNF461, ZNF470, ZNF471, ZNF486, ZNF492, ZNF493, ZNF501, ZNF506, ZNF512B, ZNF525, ZNF527, ZNF528, ZNF530, ZNF540,
ZNF550, ZNF562, ZNF563, ZNF568, ZNF570, ZNF571, ZNF578, ZNF583, ZNF584, ZNF585A, ZNF585B, ZNF589, ZNF593, ZNF595, ZNF597, ZNF600, ZNF611, ZNF613, ZNF615, ZNF616, ZNF621, ZNF624, ZNF625, ZNF641, ZNF649,
ZNF660, ZNF671, ZNF674, ZNF677, ZNF678, ZNF695, ZNF711, ZNF721, ZNF727, ZNF772, ZNF790, ZNF814, ZNF823, ZNF829, ZNF841, ZNF85, ZNF862, ZNF875, ZNF888, ZNF93, ZNRF1, ZUP1

Down-regulated or lower (1016):
SLC25A27, PER3, SLC26A9, MDM2, SORBS2, VCL, LRRC8A, PALM, POU3F3, MAP3K5, CCDC71L, SCN4A, KRABD3, APP, ATP7B, CBR3, ERFE, IQGAP2, LRRC14B, SLC27A3, ASNS, CSF2RB, SYNE3, SPMIP7, THSD7A,
FOXO1, ARMC12, RCAN2, LHFPL2, ARHGEF2, TET2, FAM13A, HLA-DMB, EEF2, PCDHGA11, ERO1B, HPGD, IGF2BP3, SLC15A3, MILR1, HDAC9, PNMA3, UAP1L1, GNG12, FOXK1, RERGL, POU4F1, PIK3R1, IDH1, ITSN1,
MYCN, TMPRSS4, NRARP, ACOT9, STAC, SLC16A2, NYNRIN, GOLM1, PPFIBP2, QPRT, KIF12, TMEM192, THBD, ELL2, FJX1, GRK2, ARVCF, NID2, OTOG, ICOSLG, RTL6, PDLIM7, DENND5A, ZMYM2, CERS1,
COL4A2, SYTL1, SEMA4C, RAB11FIP5, CHD3, ANK2, TRABD, PDE4A, TMEM54, SNTB2, S1PR3, OGFRL1, LMTK3, DENND6B, RAP1GAP2, INSR, NPDC1, PCCA, DNTT, IRF5, RAVER2, AQP5, CDKN1C, NFIA, LDLR,
IRAG2, VWF, KDM5B, IGSF10, OLIG1, GABRA3, PLD4, GSTM4, ISM2, ERGIC1, CYB5R2, TRIM25, HLA-DOA, ID3, C1orf21, AXIN2, EBF4, DNMT3L, LGALS1, IL12A, MIB1, ABHD8, ALDH7A1, L3MBTL3, INPPL1,
SV2A, KCNJ2, MEF2C, ST6GALNAC4, MYADM, GSN, SPI1, SMOX, RASD2, SERPINB6, PODXL, MAP2K3, NPR1, PTGS1, VIM, MNMIP1, NFATC2, FSCN1, ADPRHL1, WASF2, FAM234B, SLC38A5, PHLPP1, MSR1, SHOC2,
TIMP2, RDX, SNX22, NUDT16, CYFIP1, ZNF618, PTPRM, JAG2, TNFRSF21, CNRIP1, F12, ARL11, LCN8, MAGED4B, PM20D2, TRPM4, PRICKLE1, TUSC3, KCNJ16, ASB2, USP28, SYT1, RASD1, COLEC12, ANKRD63,
CALML4, NFIX, ZC3H12D, MYO1E, VASH2, PDLIM4, TNFAIP2, FLT3, LCN6, NBPF15, RAB6C, BCAS3, RUFY4, CALN1, RNF182, L3MBTL4, ELAPOR2, MKNK2, MEX3A, MCIDAS, IRF4, RCAN1, PRKCSH, ABLIM1, SEMA3G,
CHST12, CHEK2, MTHFD2L, UACA, CLMN, ARID5B, TSPYL5, SREBF1, MARCKSL1, GSC, FMNL2, NDST1, MYO1G, ZCCHC14, ANXA2, CAV2, EPB41L1, LASP1NB, CRAT, OAT, EEF2KMT, IL17RC, PPP4R4, NR4A1, PDXK,
ZBTB47, LRRC34, CTIF, KCNH8, SLC7A3, GGH, LAPTM5, LGALS12, LYL1, SGMS1, KRT9, PROSER2, KLHL13, H2AJ, NKAIN4, NIBAN1, MYO6, CIITA, AFDN, DSG2, DDX19B, MEST, DSC3, ZNF608, JPH2,
DUSP19, HILPDA, SWAP70, KDM1B, KBTBD13, SLC29A4, PLIN3, NOP9, ANXA5, SPATA6, FLOT2, HOXA11, DPF1, IGF2BP1, KLHDC7A, ZSWIM6, SDC1, FAM171A1, MTMR4, PRAC2, IRF8, LILRA1, MOXD1, FAM107B, DAGLB,
SLC44A1, RGMB, KAZALD1, UBASH3B, GRB10, ZFP36, TRNP1, JPT1, ZNF652, SH2D3C, SLC12A7, CSF1R, CCDC112, CDIP1, LRRC8C, PRUNE2, IRAG1, HCK, CD22, PRDM7, DACT1, PLCG2, RNF130, EVC, P3H4,
PWWP2B, SLC51A, CDK9, FCGR2A, SPTBN1, MYRIP, RBFOX2, COL5A1, SGCE, MUL1, SLC37A4, WFS1, NECTIN2, CA2, PTPN6, ZCCHC24, DNAAF9, KDM1A, ABCA3, TSPAN13, CELSR2, HIP1, LILRA2, CD74, P2RX1,
MRAS, LLGL2, OR5P2, H2AC20, SRXN1, EGFL7, NPY, PID1, SPOPL, FBN2, PCLO, HDHD5, SPTA1, RALGPS1, BCAS4, ARHGAP24, EMP3, RASSF10, LRRC4B, SH3RF3, ZNF311, PRKCE, CYBB, PTK2, STK32B,
VAV2, CKAP4, PTPRF, COL27A1, TP63, FAM241A, CSRP2, SH3RF1, EPHB4, NEURL1B, SH2D4B, ICAM5, ACAA2, GPRASP2, FAM20C, C14orf93, CSMD1, PRAME, GABRB1, CFH, CPXM1, CAPRIN1, TOP2B, LDB2, POU2AF1,
ZNF704, PCDHGC3, KRTAP17-1, SERPINB12, MYCL, TNFRSF18, SYTL2, ZNF518B, CDK20, CCN2, F2R, SUSD3, ZBTB7B, IRAK3, NKX6-1, CACHD1, NCKAP1, H4C15, TNNT1, KANK2, TENT5B, PIK3C3, WDFY3, AASS, MYLK,
IGSF3, EFNB1, EVI5, MLC1, SNX24, LATS2, NT5DC3, TYRO3, DUSP28, TYW2, TMEM117, RASSF8, HEYL, INSC, ECHDC3, SELENOK, RTN4R, ISYNA1, SIAE, HLX, ADAP1, ENDOD1, USP27X, NCF1, ARHGEF4,
GAA, TRMT9B, GPR153, NEK6, GIPC3, KCNN1, PHACTR1, GBA3, HSPA2, TEAD4, ZNF697, MYOM2, RPS6KA4, MYOCD, SHISA3, DIP2C, NCAPD2, DDIT4L, CARD8, RHOBTB1, SALL1, CD163L1, ABCC4, HTATIP2, TBC1D9,
LARGE1, CPNE2, SLC30A4, TRERF1, TSPAN15, KCNQ1, SHOX2, ACSM4, PFN2, LLGL1, RPS6KA1, SLC35E3, KHDRBS3, TMEM106B, GFOD1, ARHGEF35, TBC1D4, NHERF2, SMARCA2, ANK1, SAMHD1, MEX3C, PRCP, CYTH4, GPSM1,
NT5DC2, ARHGAP9, PGBD2, KCNAB3, CAPN2, PECR, STOM, IGFBP7, DACT3, MYLIP, ENG, BACH2, PTPRK, MECOM, ZHX2, FGD1, CGAS, ANKRD9, PTP4A3, ULBP3, CYTH1, EFEMP1, TTC14, SYT3, SCARB2,
SLIT2, GALNT14, H2BC21, ACCS, MMP1, DSEL, TRPC4, ACSL1, KCTD3, IRS2, METRNL, RPL39L, GNG7, RASGRP2, CCDC187, SRGAP2, MSX1, TIPE1, UNC45A, LENG9, THEMIS2, ADGRA3, NSMF, ADCY9, SLC25A37,
LRRK1, ALOX5, HOMER3, SEPTIN5, THBS3, VPS18, SLC17A9, FOXF1, SLC47A1, HHEX, BARX1, CRMP1, CDC42EP5, DDN, KCNJ4, MDGA2, DOK7, MSANTD3, COX8C, VAT1L, TNS3, NETO1, FGFRL1, PTK2B, PHACTR2,
LPAR5, HID1, CLEC11A, GYG2, HPS4, GAPT, PPP1R3B, TSTD1, KASH5, DENND3, ARHGEF12, OAZ2, DENND5B, ZFP36L1, MAGEL2, RADIL, PTPN13, NEGR1, DEMA1, NRXN2, UHRF1, ARHGEF18, MAPK13, PCDH8, CAPN11,
TNFRSF10B, DIRAS1, NRGN, GALM, PDLIM1, CTHRC1, CDK2AP1, CLCN7, FZD9, PSD3, MPP3, LTBP4, XYLT1, TRIM59, MSANTD3-TMEFF1, ANKLE1, MAPKAPK2, PXDC1, FAM8A1, NUDT14, CACNA2D4, ST6GALNAC3, SP9, KLF3, CTSL,
TMEM150C, PRDX2, UNC93B1, ESR1, EVA1B, SOX11, NTNG2, EPHA7, MMP11, ERC2, CAV1, MAP3K15, GPC1, PLEKHG4B, LTBP1, ARHGAP10, MORC2, GAS7, CASTOR2, CRIM1, RPL4, SYNPO, SEPTIN11, TRIM45, ITGAM,
KLHDC7B, PGM2L1, SERPING1, AK7, TLR1, STEAP1B, SEMA3F, CLCC1, DLGAP2, CCNB3, AHNAK2, PLD6, CD40, RAB3IL1, CDYL, CACNB4, RCAN3, DYRK3, LZTS2, B3GNT5, GCNT1, LCN10, ESPNL, CAMSAP2, MYO15B,
DYSF, LRFN2, JUP, LUZP1, TRIB1, ENC1, OFD1, LAMC1, ZNF827, DPY19L1, ALDH3A2, PLEK, CCM2L, PEG10, HOXA1, CADM4, MAP3K1, TCF7L2, HTR6, CMTM4, ST6GAL1, NT5C3B, OVCH2, ORAI3, GNA11,
SOX1, ZNF703, PIGU, CTBP2, CDK14, IRX1, FOXD1, CDCA7L, GCHFR, NRTN, EVI2B, RUSC2, HOXA10, EBF1, BNIP5, KCNMB1, CD19, FZD7, RELT, GRIK5, RASA3, GPAT3, BMP8B, MVB12B, EMC10,
HLA-DQB2, UBE2E2, MPP2, NFIL3, VPS37D, ARHGAP32, DDIAS, KIF20B, PPM1F, ADGRL3, DOK3, SLC25A29, SLC9A7, ARHGEF11, ANO2, CD55, EEF1A2, SMAD1, GAS6, ZSCAN9, ARHGEF5, SLAIN1, NKX2-3, NRSN2, DGKD,
RAI14, CECR2, C22orf15, CUX2, TEC, CCDC88B, LTA, SESN3, AKAP12, SPA17, SEMA4A, BIRC7, HEBP1, ZSCAN16, MTERF1, HLA-DMA, ERG, SLC7A8, EIPR1, CAMSAP1, NFKBID, CCDC74B, WNK3, ANKS6, LMO2,
MAGED4, SHROOM3, CPZ, FAR1, LILRB1, CFAP20DC, ARHGAP44, EVC2, PKMYT1, MICOS10-NBL1, ANKRD6, SIPA1, GLIS3, SLC44A2, CACNG6, SOCS6, GPRASP1, ST6GALNAC6, KALRN, PRKAR2A, SDK1, ABHD4, HMX2, TLR6, LRP10,
SLC25A4, KLHL14, POU3F2, VWCE, N4BP3, UNC79, ADGRE5, H3C7, ZNF793, STXBP2, KCNK12, APBB2, PCDHA6, STARD9, SLC18B1, GOLGA8B, UBTD2, MDK, MYO18B, BCL3, SPEM2, GGA2, KCNA5, HOXA9, SCARF1,
RNF125, GREB1, MFAP2, ECPAS, OSBPL9, RGS12, ELOVL2, SYT12, SMAD5, ECI1, SOX7, MRC2, AP5B1, APCDD1, SLC35F2, SLC9A9, RNF150, HLA-DRB3, ATXN1, DIPK1C, FARP1, PLXNA1, TCF7L1, SPINT1, MXD3,
SMAD3, SH3GLB2, SLC44A3, SEPTIN3, ZAN, ZFTA, LGR5, SLC48A1, PRXL2A, PLK2, ADRB2, TRIO, PAOX, DMD, LGALSL, SYK, ZCCHC7, GPR132, HR, TNFAIP3, CCNJL, FZD2, ATP8A1, STRBP, TAFA1,
KLF16, KIF13A, DIAPH1, KCNS3, MXRA7, EFNB2, EHBP1L1, HLA-DPA1, VAV1, ZCCHC12, TMEM51, KIF16B, SLC22A16, DCHS2, TP53I11, PAPOLB, WBP1L, SCML2, ADD3, ARMH1, C1D, SNX14, IFFO2, SPECC1, CCDC50,
CDH24, CD79B, AFAP1L2, LY96, ZNF90, CCNO, BMP2, TCIM, NFATC4, GPRIN1, KIF26A, PALLD, CLCN5, NAP1L5, ICAM1, PYGL, MGAT5B, SLC17A7, DUSP12, C1orf54, TSPAN14, ZIC2, MCF2L2, TLR10, CTNNA1,
CSNK1G3, NEDD4L, ADCY6, CD86, DLL3, RAB11FIP4, ZNF114, ISL2, ZNF717, DUSP15, UBE2J1, HLA-DRB1, PIK3AP1, TENM4, ACSS2, RAP1GAP, HBS1L, FKBP5, TERT, IDI1, NME3, FSTL5, CHSY3, NIBAN2, ATP5F1A,
RNF175, PFKM, SLITRK5, TLE1, ENAH, JAKMIP2, PLXNB2, HLA-DRA, USP6NL, SMIM14, CTNNAL1, FOLR2, HDAC5, RTKN2, ARMCX2, DUSP7, C5orf63, TMCO4, PERP, BTK, GLDC, MAPK12, TSPAN18, AS3MT, DLL4,
KCTD15, CCND1, NLRP2, RASL12, FGFR1, ZMYM5, NOL4, MPST, MDFI, CBX6, TRIM36, SUCNR1, GOLGA6L9, DLL1, SSH3, RHOB, PAX5, EFNA4, COL4A1, LGALS9, BAMBI, FES, RAPGEF2, RTL8A, CTSS,
DAB2, GNG11, DAB2IP, ZSWIM5, NEO1, ASS1, CERS4, MLXIP, NBEA, INKA1, PSAT1, GABRA4, APLP1, PPP1R18, AQP2, CCDC182, PCDH18, DIPK1B, REM2, PXDN, ADAM15, PKP3, WDFY4, NCF4, NT5DC1,
CERKL, NEIL1, CYRIA, USP3, ARHGEF40, PRXL2C, CDH11, LY75-CD302, ARSD, BCL6, ARRDC2, FNIP2, HSH2D, KLF11, TMEM169, STX3

Study: GSE174498, GSE174500
